Gene list: Por KO mouse GSE4262 sample 789
Species: Mus musculus
Database: Enrichr library Gene Perturbations from GEO
Study: GSE4262
Set type: genes differentially expressed after knockdown, knockout, mutation or overexpression of the named gene
Resource: http://www.ncbi.nlm.nih.gov/geo/

Up-regulated or higher (256):
1200016E24RIK, 2210409E12Rik, 5830417I10Rik, Aacs, Aars1, Abcg2, Abhd1, Acsm1, Adam24, Adig, Amn, Ankrd61, Apobec3, Arf5, Arg1, Arhgap35, Asns, Tat, Atp13a3, Atp1a1, AW112010, Baiap3, Batf2, Bcl2l15, Bcl7c,
Btd, Cables1, Camk2d, Capn1, Casp4, Cast, Ccdc25, Ccl5, Ccnd1, Cd177, Cd19, Cd274, Cd38, Cd3d, Cd3g, Cd48, Cd74, Cd79b, Cdkn2b, Cdx1, Cdx2, Cited2, Cln5, Coro1a, Cpne2,
Cst6, Ctdsp2, Ctdspl, Ctnna2, Ctsc, Cubn, Cyb561, Cpn1, Cyp2c29, Cyp4f16, Cyp51, Dbp, Defa15, Dhcr24, Dhcr7, Dok4, Dpep1, Dpp6, Dynlt1a, Echdc1, Edn2, Elovl1, Nbl1, Erg28, F12,
Fabp6, Fads2, Fam151a, Fam98c, Fasn, Fbln5, Fbxl3, Fcer1g, Fdft1, Fdps, Fgfbp1, Fhl1, Fstl3, Fut7, Galr2, Gars1, Gbp2, Gdpd1, Glo1, Gm10709, Gm13999, GM20249, Gm7536, Gpr37, Grb7,
Gsdme, Gsk3b, Gsn, Gzma, Gzmb, H2-Aa, H2-DMa, H2-DMb1, H2bc13, H2bc22, H2bc4, H3c14, H4c3, Hmgcr, Hmgcs1, Hnf4a, Hpgd, Hsd17b12, Hsd17b7, Htatip2, Id1, Idi1, Il17rc, Inha, Irak4,
Irgm2, Itgae, Itgb2l, Jdp2, Kctd10, Kdm2b, Kdm7a, Mpp1, Klf1, Krabd3, Krt19, Lamb3, Lap3, Ldlr, Leprot, Lgmn, Lmx1a, LOC100504708, LOC381765, Lss, Maf, Mageb3, Map3k6, Max, Meltf,
Mep1a, Mgat4c, Mpst, Mrfap1, Msmo1, Mvd, Mvk, Myo19, Ncstn, Neu1, Nkg7, Nkiras2, Nnat, Nos2, Npm3-ps1, Nsdhl, Nts, Or4e2, Osr2, Pakap, Pcdhb6, Pde6d, Pdgfc, Pglyrp1, Phgr1,
Pigt, Pkn1, Plbd1, Plcd1, Pmvk, Pnp2, Prss23, Prss30, Prss32, Ptk6, Pyy, Rab5c, Raly, Reg3g, Relb, Rfk, Ripor2, Rnasel, Rnf208, Rp2, Rpl31-ps17, S1pr1, Saa1, Saa2, Scd2,
Scpep1, Sdc4, Septin5, Serhl, Serpina1a, Sesn1, Slc10a2, Slc13a1, Slc16a4, Slc1a1, Slc2a9, Slc30a1, Slc34a2, Slc46a3, Slc52a3, Slc5a6, Slc5a8, Slc6a20a, Slc6a4, Acat2, Socs1, Spmip5, Sqle, Srebf2, Sstr4,
Stard3nl, Stard4, Stom, Suox, Susd2, Sva, Tcn2, Tcra, Thpo, Tifa, Tjp3, Tkfc, Tlcd2, Tm7sf2, Tmbim1, Tmem140, Tmem87a, Tmigd1, Tnfaip3, Tnmd, Tnnc2, Trgv3, Upp1, Usp15, Utf1,
Vnn1, Vwa1, Xpnpep1, Zc3h12a, Zglp1, Zmym4

Down-regulated or lower (344):
2010003K11Rik, 2310030G06Rik, 6430706D22Rik, Aadac, Abcd1, Abhd6, Acaa1b, Acadl, Acat1, Acot12, Acox2, Ada, Adamdec1, Adh1, Adh4, Agrn, Ahsa2, AI596198, AI842136, Aifm1, Akr1b7, Akr1c12, Akr1c13, Aldh1a7, Aldh4a1,
Alox5ap, Amacr, Ankrd13c, Apoc3, Apol9b, Aqp3, Areg, Arhgef7, Atp6v1c1, Azin1, BC016579, Bclaf1, Bco2, Blcap, Bmp1, Bnip3, Bpnt1, Bst2, Calu, Capn15, Casp2, Casp3, Casp6, Ccdc59, Ccdc90b,
Cd24a, Cd55, Cd81, Ces1d, Ces1f, Ces2g, Chfr, Chordc1, Ckb, CLCA4, Cldn4, Clec2d, Clic4, Clps, Cops8, Coq7, Coq9, Cox7a1, Cpox, Cps1, Csf2, Gip, Cth, Ctsh, Ctsl,
Cyp1a1, Cyp2d9, Cyp2j6, D17H6S56E-5, D2Ertd127e, Dbt, Dcaf13, Ddc, Ddx60, Defa29, Dgat2, Dglucy, Dhrs1, Dlat, Dnaja1, Dnajb9, Duoxa2, Dusp6, Eci3, Edrf1, Eeig1, Endog, Enpp3, Ermp1, Errfi1,
Fam3d, Fhdc1, Fndc3a, Fosb, Foxn2, Gadd45a, Gadd45g, Galk2, Gar1, Gatb, Gclc, Cycs, Gm9790, Gosr2, Gpcpd1, Gpr153, Gps1, Gpx3, Gria4, Gsta1, Gsta4, Gstk1, Gstm1, Gstm2, Gstm3,
Gstm5, Gstm6, Gstt1, Gtf3c4, Guk1, Gzmk, H2ac23, Hacd1, Hace1, Hck, Helz2, Hivep1, Hnrnpm, Hspa1b, Hspd1, Hspe1, Hsph1, Iah1, Idh3b, Ier3, Ifi44, Ifih1, Ifit2, Ifit3, Ifitm2,
Ifitm3, Ifitm6, Ifrd1, Iftap, Igh-VJ558, Ighg2b, Iglv1, Iigp1, Il18, Insl6, Irf7, Irgm1, Isg15, Iyd, Jchain, Jtb, Kcne3, Kctd12, Kdelr3, Kdm3a, Klf15, Lama3, Leap2, Lgals6, Lgals8,
Lmcd1, Lmx1b, LOC100504837, LOC433053, Lpar3, Lrpprc, Ltb4r2, Mad2l2, Mapkbp1, Marcksl1, Mcee, Mcts2, Mien1, Mki67, Mlxipl, Mmp15, Mprip, Mptx1, Mrps15, Mrps33, Mt2, Mtx2, Mycbp2, Myl10, Myo5c,
Myzap, Ndel1, Ndufa5, Ndufaf1, Ndufb10, Ndufb3, Ndufb6, Ndufb7, Ndufc2, Neat1, Neurl4, Nipsnap2, Nkiras1, Nmd3, Nmnat1, Nnt, Npdc1, Nudt7, Oas1a, Oas1d, Oas2, Oas3, Oasl2, Obox1, Ogt,
Oma1, Otoa, Papss2, Pbdc1, Pcdh1, Pcdhb15, Pcmtd2, Pdk4, Pex11a, Pfkfb3, Phlda1, Plekhf1, Plpp3, Pmm1, Pnpla7, Rbp7, Ppargc1a, Ppid, Ppil4, Ppp2r3d, Prps1, Pxmp4, Rab30, Rasa2, Rbmx2,
Rdh10, Pan2, Rec8, Reg1, Reg3a, Reg4, Rel, Retsat, Cck, Rmdn3, Rpia, Rsad2, Rsl24d1, Scamp5, Scarb2, Sco2, Scoc, Sdhd, Sec14l2, Sec16b, Sec23b, Selenos, Serpinc1, Sfn, Sp5,
Sgk2, Sh3bp1, Siah1b, Sidt2, Skap2, Slc16a3, Slc16a6, Slc22a29, Slc23a2, Slc25a20, Slc25a37, Slc25a45, Slc26a3, Slc27a2, Slc28a2, Slc2a2, Slc47a1, Slc6a14, Slc7a8, Slfn4, Snhg5, Snhg6, Snhg8, Sp100, Spink4,
Spns2, Sprr1a, Srrt, St3gal1, St3gal4, Stk38, Susd4, Taf13, Tbc1d24, Tdp2, Tefm, Tgoln2, Timm8a1, Tlcd4, Tm4sf4, Tma7, Tmc4, Tmem230, Tmprss4, Tnfsf13, Tnk2, Tppp3, Tra2a, Trav3-3, Trim12a,
Trim30a, Trip11, Trpm5, Trub2, Tsc22d1, Tsks, Tspan12, Ttc33, Ubc, Ugt2b5, Usp18, Usp33, Wdfy2, Wee1, Zcchc7, Zfp280c, Zfp959, Zranb2, Zscan26
